# BSDC1

Organism: Homo sapiens
Source: CM4AI KOLF21J CRISPRi Gene Perturbation Atlas, Harmonizome

Up-regulated genes (368):
ACP4, ADAM29, ADAMTSL2, ADCK5, ADGRD1, ADTRP, ALDH3B1, ALOX15B, AMIGO3, ANGPTL3, ANKRD33, AOAH, APBB1IP, APOC1, APOD, AQP3, ARHGAP22, ATG2B, ATOH7, ATOH8, ATP4A, ATP8B3, B3GLCT, BCL2L14, BMP2,
BRINP2, BSND, BTBD16, C17orf113, C1QTNF1, C20orf203, C2orf81, C3, C6orf52, CABS1, CACNA2D4, CALCB, CALHM5, CAMK1G, CBX8, CCDC121, CCDC68, CCNI2, CCPG1, CDC50A, CDCP2, CEL, CEP44, CFAP119, CFAP221,
CFAP263, CGREF1, CIMIP7, CKMT2, CLEC9A, CLNK, CMKLR1, CNOT6, COL17A1, COL20A1, COL22A1, COMMD4, COX7A2L, CPA5, CPED1, CPNE2, CTTNBP2, CXCL2, CXCR6, CYP27B1, CYP2C8, CYP2F1, CYP3A5, DAW1, DBP,
DCAF6, DCDC2B, DDAH1, DDC, DDX60, DECR2, DENND1C, DEPP1, DLL4, DNAAF19, DNAAF6, DNAH12, DRD2, ELFN2, EMC4, EOLA2, EOMES, EPOP, ETV2, EXOC1L, EXTL1, F2RL2, FAM153A, FAM181B, FAM234A,
FBLL1, FBLN7, FBXL15, FER1L6, FES, FEZ2, FNDC8, FRMPD2, FUT6, G6PC1, GABRA1, GABRR3, GAL3ST4, GALNT15, GALNT6, GBP3, GBP5, GC, GET4, GHRHR, GJA9, GJB3, GLIS1, GPAT3, GPN3,
GPR146, GPR22, GPR26, GRM3, GRM6, GSTT4, H3C13, H3C2, H3C4, HAPSTR2, HEY1, HGF, HHEX, HJV, HMGCLL1, HNF4A, HOGA1, HPGDS, HSPB8, HTR3B, IFIH1, IGF2, IGFBP3, IGFL4, IL12RB1,
IL18, IL4I1, INSM1, IQCN, IRF8, JSRP1, KASH5, KCNH3, KCNJ8, KCNK3, KCNQ2, KCTD19, KCTD21, KHDRBS2, KISS1, KLK6, LDLRAD2, LGR5, LHX1, LHX8, LIMS2, LIN54, LOC114841035, LRRC38, LRRC43,
LRRC56, LRRC8A, LRRN4CL, LTO1, LYG1, MCRIP1, MEP1B, MIB2, MORC2, MPZL2, MRPS15, MTTP, MYL7, MYOM2, NAA38, NAP1L3, NAT16, NCKAP5, NDUFA8, NDUFC1, NECAB2, NFIX, NIPA1, NKD2, NKX2-2,
NOD2, NOTCH2NLR, NOTUM, NPIPA2, NPIPA6, NPNT, NTSR1, OAS3, OGN, OLFML1, OR10AG1, OR2F1, OR52E4, OR6B1, OSGEPL1, OSMR, OXER1, PABPC1L2B, PARD3, PCDHA5, PCDHB14, PCDHB8, PCDHGA12, PCDHGA4, PCDHGA9,
PCTP, PDE1B, PGR, PIGQ, PKD1L1, PLCZ1, PLGLB1, PLIN5, PLP2, PNMA8B, PODN, POU2AF3, PRDM1, PRPH, PRPH2, PRRG4, PRUNE2, PSD2, PSMA6, PSORS1C1, PTGS1, PXDC1, PYROXD1, RAD21L1, RARRES2,
RARS2, RASGRP4, RBM15B, RBM6, RIPOR3, RNASE8, ROBO2, ROM1, ROPN1B, RPS25, RPS7, RRP36, RSPH10B, RTL9, S100A2, S100G, SACK1D, SCGN, SCIN, SCN7A, SCO2, SEM1, SERINC4, SGPP2, SH2D6,
SHC4, SHISA8, SKOR1, SLC1A7, SLC22A1, SLC22A6, SLC25A41, SLC39A12, SLC3A1, SLC4A9, SLC7A6OS, SLC9B1, SLIT1, SMC2, SMIM10L2A, SMIM19, SMIM41, SMIM47, SNAP25, SNRPA, SPACA9, SPATA20, SPDYE2, SPEM1, SPNS2,
SSR4, STAT1, STIL, SULT2A1, SULT6B1, SUMO3, SVOP, SYN3, SYVN1, TAF1C, TBATA, TBL1X, TCEAL2, TCN1, TDRD10, TF, TGIF1, TGM2, TIMM9, TM7SF2, TM9SF3, TMED2, TMEM132E, TMEM156, TMEM158,
TMEM179, TMEM192, TMEM196, TMEM204, TMEM238L, TMEM240, TMF1, TMPRSS11A, TNFSF4, TPGS2, TRPA1, TSGA10IP, TSHZ3, UBE2QL1, UBXN6, UCP1, UQCC6, USP3, VAMP3, VAX2, VN1R1, VSIG10L2, VSTM2A, VWC2L, WDR64,
WNT3A, WNT9B, ZAR1L, ZBP1, ZBTB12, ZBTB16, ZBTB47, ZC2HC1B, ZC3H11A, ZFP57, ZMYND15, ZNF221, ZNF230, ZNF512, ZNF565, ZNF575, ZNF736, ZPR1
